Organism: Homo sapiens
Source: Enrichr library LINCS L1000 Chem Pert Consensus Sigs
Set type: genes differentially expressed after treatment with a drug or compound
Resource: https://maayanlab.cloud/sigcom-lincs/#/Download

Up-regulated or higher (246):
ABCA12, ABCC3, ACTB, ADAM28, AKR1C2, AKR1C3, ALB, ALDH3B2, ALOX5, AMIGO2, ANOS1, ANPEP, ANXA10, APOBEC3A, APOC3, APOL1, AQP9, ARAP3, ARHGEF4, ARL4A, ARPP19, ASCL1, ASS1, ATAD2, ATP2B1,
ATP2B2, ATXN7L3B, AUP1, AURKB, BCAS3, BCL3, CA4, CACNG3, CARM1, CARMIL1, CASK, CASP8, CCK, CCL18, CD4, CDC42, CDK5R1, CEMIP, CFB, CFI, CHGB, CHI3L1, CHN1, CHRNA3, CLDN10,
CLEC7A, COL6A1, CP, CPD, CRABP1, CRMP1, CS, CSK, CYB561, CYP2E1, DCX, DEFB4A, DFFA, DLD, DUSP11, EGLN3, EIF1AY, EIF5A, ENC1, EPHB2, ESD, F5, FADS3, FANCI, FBXO41,
FGG, FKBP1B, FKBP5, FOXG1, FZD6, G0S2, GAD1, GALNT6, GAP43, GINS1, GNG4, GRWD1, GTF3A, HELLS, HEY1, HLF, HNRNPA0, HOMER1, HOXC6, HP, HPCAL1, HSPA8, HSPD1, HSPH1, ID3,
IGF2BP3, IL13RA2, IL1R1, IL1R2, INHBB, ITGB6, KCNK1, KDM5D, KIF1A, KIF5C, L1CAM, LAMB3, LCP1, LDLRAD4, LMNB1, LMO3, LPIN1, LRRC47, MAB21L1, MAFB, MAIP1, MAP2, MAP3K8, MAPK6, MARCO,
MAST3, MCCC1, MCM5, MDK, MICAL2, MLF2, MMP7, MRTFB, MT1E, MT1G, MT1M, MT2A, MUC16, MXRA5, MYH10, MYO1B, MYRF, NDP, NET1, NLRP2, NMNAT2, NONO, NPTX2, NR2F6, NRN1,
NSG1, NSG2, NUAK1, OXA1L, PAEP, PAFAH1B1, PAK2, PALMD, PAN2, PAX5, PCGF3, PCLO, PCMTD2, PDIA6, PGC, PLCXD1, PLPPR4, PLXNA1, POLD1, POSTN, PPIF, PSMD2, PTGES3, PTGS2, PTPRO,
RAB11FIP1, RAC1, RAD54B, RBP1, RBP4, RCN2, RELN, RERE, RFC4, RGCC, RHOBTB3, RIMBP2, RIMS2, RIMS3, RNASET2, RNF167, RPA3, RPS6KA4, SCG3, SCN3B, SERPINA1, SERPINA3, SERPING1, SETD1B, SEZ6L2,
SHB, SHCBP1, SIDT1, SLBP, SLC34A2, SLC35G2, SLCO4A1, SMAP1, SNX7, SPON1, SST, STMN2, STX1A, STXBP2, SUV39H1, SYBU, TBC1D9, TCIM, TF, TFRC, TGFBI, THBD, TIMCC, TIMP2, TM2D3,
TMC5, TMEM165, TNFSF10, TPBG, TRAF5, TREM1, TRIB2, TRIM36, TWIST1, UBE2E3, UBQLN2, UCP2, VOPP1, WSB1, WTAP, ZMYM2, ZMYND8, ZNF107, ZNF217, ZNF331, ZNF586

Down-regulated or lower (249):
A2M, AAMDC, ABCA8, ACAT2, ACBD3, ACE2, ACOT13, ACP6, ADAMTS1, ADD3, ADGRG1, ADGRG6, AGA, AGL, AKAP12, AKAP7, AKR1B1, AKR7A2, AKT3, ALDH1A2, ALG8, ALOX5AP, AMOTL2, ANXA3, APOD,
AQP3, ARHGEF10, ASAH1, ATF3, BAG1, BDH2, BEX1, BHLHE41, BTG1, CAPG, CAPN3, CCL19, CCL2, CCL5, CD52, CDH1, CEP350, CFD, CHMP4A, CHST7, CILP, CLC, CLEC11A, CLEC3B, CLNS1A,
CLU, COBL, COL14A1, CPEB1, CREB3L2, CSRP1, CST7, CTBP2, CX3CR1, CXADR, CYP51A1, DAAM1, DAB2, DCTD, DIPK1A, DIXDC1, DNAJB4, DSP, DTX4, ECI1, ECM1, ENPP4, EPB41L2, ERMP1, FADS2,
FAM117A, FHL1, FLT3, FMO1, FN1, FST, FSTL1, GALNT7, GCLC, GLG1, GNA11, GOLGA8H, GPX4, GRB14, GSDME, GSTP1, GZMA, GZMK, HEPH, HLA-B, HLA-F, HMG20B, HMGN4, HOPX, HSD17B12,
HSPA13, HSPA4L, ID4, IGF1, IL7R, ITGA4, ITGA6, ITM2A, JCHAIN, KANK1, KAZN, KBTBD11, KIF5B, KLF2, KLF5, KLHDC2, KLRK1, KRT13, KRT15, KRT7, LAMB1, LAT2, LDHB, LIMA1, LIPG,
LMNB2, LSM7, LTBP4, MAP2K2, MAP7, MATN2, ME2, MEF2C, MELK, MFSD12, MGP, MMRN1, MSN, MYDGF, MYLIP, MYOF, NBL1, NDUFAF3, NDUFS7, NEFH, NFKBIB, NID2, NKX3-1, NMRK1, NR3C1,
NT5E, OGN, OLFM4, OPN3, P4HA1, PACSIN3, PBX1, PBX3, PCNA, PDGFD, PDGFRL, PERP, PHACTR2, PKIG, PLCB4, PLEKHA1, PLPP3, PLSCR4, PLXNC1, PMP22, PRKCQ, PTER, PTGER4, PTPRD, RAB13,
RAB25, RCAN1, RCAN2, RECK, RGS1, RGS5, RNASE3, ROPN1B, RPS6, RRBP1, S100A6, S100A8, SCGB2A2, SCPEP1, SCRG1, SERPINB1, SERPINB6, SERPINE2, SERPINI1, SETBP1, SFRP1, SGPP1, SH3BGRL, SH3YL1, SLC16A4,
SLC2A5, SLCO4C1, SMC1A, SOAT1, SORBS2, SOX9, SPARC, SPINK2, SPINT2, SPRY1, SRGN, SRPX, STK17A, SUPT3H, SVIL, SYNE1, TBC1D4, TCEAL9, TCTA, TDRD7, TEX2, TFF1, TFF3, TGFBR3, TIMM13,
TIMM17B, TIMP3, TJP2, TLE5, TLK2, TMEM255A, TMEM38B, TOMM34, TOX3, TPST1, TRAPPC6A, TSPAN12, TSPO, UAP1, UPF3A, VIM, VNN1, WASHC4, WFDC1, WWTR1, XPO7, ZBTB38, ZEB2, ZNF274

Gene list: Clavulanic-Acid
